Darolutamide_MIA PaCa-2
Homo sapiens, Harmonizome dataset Tahoe Therapeutics Tahoe 100M Perturbation Atlas

Darolutamide perturbation in MIA PaCa-2 cell line (Tahoe Therapeutics)

Set type: drug perturbation
Association: gene-drug perturbation associations by differential expression of gene following drug perturbation
Measurement: gene expression by RNA-seq

Increased expression (100):
ERRFI1, GPRC5A, RAI1, EZR, TXNRD1, HSP90B1, CENPF, NPM1, HSP90AB1, ERO1A, TOP2A, HSPA5, SPAG9, ARL6IP1, KDM3A, UAP1, HSPA9, GARS1, PABPC1, NUP58, XPO1, ANXA1, YWHAG, BNIP3L, BZW1,
EREG, USP9X, TM4SF1, TPX2, DYNC1H1, ADAM17, ECT2, TMEM41B, ZEB1, RTN4, CKAP5, YWHAZ, KLF6, MKI67, OGA, IGF2BP3, TFRC, ARRDC3, TNFRSF10D, FXR1, YWHAQ, DDIT4, MIS18BP1, ATP13A3, MATR3,
CKAP2, RLF, MINDY2, BTAF1, RBM39, AFF4, HMGB2, USP34, KMT2E, RRM2, KIF5B, JMJD1C, ANLN, CANX, SET, PJA2, SYNCRIP, SMC4, STAG2, CSNK1A1, RNMT, PUM2, ACTR2, MYH9, FNBP1L,
HP1BP3, EEF2, ADAM9, KIF1B, POM121, EGLN1, YWHAE, NAMPT, SERINC1, TRA2A, WDR26, HJURP, CCDC47, RAD23B, ITGB1, RSRC2, EIF3A, FLNB, GNAI3, NCAPD2, MTF2, SEC24A, CSDE1, FMNL2, SBNO1

Decreased expression (100):
GAPDH, TP63, TMSB10, MT2A, HLA-B, RPL35A, CD44, FTL, RPS8, SEMA3A, RPS19, NFAT5, IMMP2L, VIM, RPS6, RPL31, PSD3, RPL37A, CADM2, PTMA, RPL36, RPLP2, RPL12, DST, TPT1,
RPS23, RPS29, RPS12, RPL28, RPLP1, WARS1, RPL26, ZDHHC14, RPL23, RASSF8, IFI6, RPL19, DPYD, SERPINE1, RPL37, RPS25, RPS10, TNS3, HLA-A, IFITM1, SEMA3C, RPL36A, RPS27, SERPINA3, RIGI,
RPS14, B2M, RPS17, RPS27A, RPL38, RPS3, HMGA1, RPS13, STAT1, MT1E, RPL11, EGR1, TSC22D1, RPL34, EIF2AK2, IL1RAPL1, PARP14, EFNA5, RPL35, RPS24, RPL27, ISG15, SP100, IFIT2, CFAP299,
IFIH1, RPL9, RPL8, RNF213, RPS21, RPS15, RACK1, IFIT3, PLSCR1, DDX60L, EHBP1, RPS5, RAD51B, ZC3HAV1, RPS20, RPS16, CSMD3, RPL7A, RPL32, RPL17-C18orf32, GBE1, ENO1, ACTG1, RPS11, DLG1
